Organism: Homo sapiens
Source: Harmonizome dataset CMAP Signatures of Differentially Expressed Genes for Small Molecules
Set type: small molecule perturbation
Association: gene-small molecule associations by differential expression of gene following small molecule perturbation
Measurement: gene expression by microarray

Increased expression (99):
AAMDC, ADAM8, ADGRL1, AQP1, AREG, ARFGEF2, ARFRP1, ARNT, ARTN, ATP6V0A2, BBLN, C1orf159, C22orf46P, CABIN1, CASP9, CD79B, CDC14B, CDK14, CFTR, CHRNA10, CLIC5, CPED1, CR1, CYLC1, DDIT3,
DIO2, DUSP10, EFNB3, EGR1, ENTPD7, EPM2A, EPS15L1, FKBP8, FRMD1, GABRR2, GDPD2, GSTA3, H3C2, HEY1, HRH4, IFFO1, IFT38, IGFALS, IPO5, ISG20, KAT8, KHK, KIAA0930, KLF12, KRT17,
KRT37, KRTAP9-9, LIMCH1, LMAN1, MAPK13, MBD2, MMP25, MOG, MYEF2, OXCT2, PDE6B, PLA2G4C, PPFIBP2, PRAMEF10, PRDM1, PRSS3, PTGDS, ROBO1, ROBO3, RPS6KA2, RRBP1, RUSF1, SEC14L4, SERPINA7, SFTPC,
SIT1, SLC16A3, SLC35C1, SLC7A11, SMARCA1, SPRR1B, SPTAN1, SSX1, SUGP1, SYT11, TBC1D22A, TRMO, TTLL3, UGT2B15, UTRN, VGF, VPS13B, WDFY3, WSCD1, ZBTB48, ZFAND5, ZKSCAN5, ZNF862, ZYX

Decreased expression (98):
- VAV1 (vav guanine nucleotide exchange factor 1)
- LMO2 (LIM domain only 2)
- CBX4 (chromobox 4)
- NPIPB15 (nuclear pore complex interacting protein family member B15)
- CAPRIN2 (caprin family member 2)
- CLDN4 (claudin 4)
- CLEC4E (C-type lectin domain family 4 member E)
- PSME3IP1 (proteasome activator subunit 3 interacting protein 1)
- ZNF219 (zinc finger protein 219)
- IFNGR2 (interferon gamma receptor 2)
- CTSK (cathepsin K)
- SLC4A2 (solute carrier family 4 member 2)
- NHEJ1 (non-homologous end joining factor 1)
- MOSPD3 (motile sperm domain containing 3)
- WDR19 (WD repeat domain 19)
- ATG9A (autophagy related 9A)
- ALPK1 (alpha kinase 1)
- CLUHP3 (CLUH pseudogene 3)
- MICOS10P1 (MICOS10 pseudogene 1)
- GBF1 (golgi brefeldin A resistant guanine nucleotide exchange factor 1)
- EFNA3 (ephrin A3)
- LY6D (lymphocyte antigen 6 family member D)
- SFT2D2 (SFT2 domain containing 2)
- TRAPPC14 (trafficking protein particle complex subunit 14)
- RAD9A (RAD9 checkpoint clamp component A)
- TNKS2 (tankyrase 2)
- GID4 (GID complex subunit 4 homolog)
- FILIP1L (filamin A interacting protein 1 like)
- CISH (cytokine inducible SH2 containing protein)
- UGGT2 (UDP-glucose glycoprotein glucosyltransferase 2)
- MAPKBP1 (mitogen-activated protein kinase binding protein 1)
- H4C4 (H4 clustered histone 4)
- STBD1 (starch binding domain 1)
- UBQLN4 (ubiquilin 4)
- PLIN3 (perilipin 3)
- TOPORS (TOP1 binding arginine/serine rich protein, E3 ubiquitin ligase)
- PTCD2 (pentatricopeptide repeat domain 2)
- ZNF574 (zinc finger protein 574)
- IFT81 (intraflagellar transport 81)
- F3 (coagulation factor III, tissue factor)
- PARP16 (poly(ADP-ribose) polymerase family member 16)
- LOC390998
- EXOC5 (exocyst complex component 5)
- MITF (melanocyte inducing transcription factor)
- RIN2 (Ras and Rab interactor 2)
- AFF4 (ALF transcription elongation factor 4)
- LRFN3 (leucine rich repeat and fibronectin type III domain containing 3)
- LRP5L (LDL receptor related protein 5 like (pseudogene))
- TSPAN1 (tetraspanin 1)
- ZFHX3 (zinc finger homeobox 3)
- TRPC4AP (transient receptor potential cation channel subfamily C member 4 associated protein)
- RPH3AL (rabphilin 3A like (without C2 domains))
- ZDHHC11 (zDHHC palmitoyltransferase 11)
- IL15RA (interleukin 15 receptor subunit alpha)
- EPHA2 (EPH receptor A2)
- H2BC4 (H2B clustered histone 4)
- CEBPA (CCAAT enhancer binding protein alpha)
- HOXC10 (homeobox C10)
- KYAT1 (kynurenine aminotransferase 1)
- CCDC186 (coiled-coil domain containing 186)
- RHBDF2 (rhomboid 5 homolog 2)
- CNR2 (cannabinoid receptor 2)
- PROS1 (protein S)
- OR7E156P (olfactory receptor family 7 subfamily E member 156 pseudogene)
- CYP1A1 (cytochrome P450 family 1 subfamily A member 1)
- ERO1A (endoplasmic reticulum oxidoreductase 1 alpha)
- BIRC7 (baculoviral IAP repeat containing 7)
- C5 (complement C5)
- APOBEC3B (apolipoprotein B mRNA editing enzyme catalytic subunit 3B)
- SPHK1 (sphingosine kinase 1)
- JUNB (JunB proto-oncogene, AP-1 transcription factor subunit)
- TGFBR3 (transforming growth factor beta receptor 3)
- GABRB2 (gamma-aminobutyric acid type A receptor subunit beta2)
- H2BC10 (H2B clustered histone 10)
- HIRA (histone cell cycle regulator)
- TRIP10 (thyroid hormone receptor interactor 10)
- HCFC2 (host cell factor C2)
- TMEM254 (transmembrane protein 254)
- PIGH (phosphatidylinositol glycan anchor biosynthesis class H)
- BAP1 (BRCA1 associated deubiquitinase 1)
- KLF11 (KLF transcription factor 11)
- NFKB1 (nuclear factor kappa B subunit 1)
- MANBA (mannosidase beta)
- LRP2 (LDL receptor related protein 2)
- GTF2A1 (general transcription factor IIA subunit 1)
- LGALS3BP (galectin 3 binding protein)
- DGKE (diacylglycerol kinase epsilon)
- FBXO22 (F-box protein 22)
- C8ORF60
- APBB3 (amyloid beta precursor protein binding family B member 3)
- ATAD3A (ATPase family AAA domain containing 3A)
- PCNX4 (pecanex 4)
- MED24 (mediator complex subunit 24)
- ZNF573 (zinc finger protein 573)
- C1orf115 (chromosome 1 open reading frame 115)
- ITPKB (inositol-trisphosphate 3-kinase B)
- ZNHIT2 (zinc finger HIT-type containing 2)
- RHPN1-AS1 (RHPN1 antisense RNA 1)

Gene list: telenzepine-5521
